Organism: Mus musculus
Source: Enrichr library RNAseq Automatic GEO Signatures Mouse
Set type: genes differentially expressed between conditions of a GEO RNA-seq study

Up-regulated or higher (250):
A530064D06RIK, Abcb6, Abcc1, Abcc3, Abcc5, Abcd2, Acot7, Acsbg1, Acta2, Adam8, Adora3, ADSS, Adss1, Afp, Ak1, Akr1b8, Akr1c13, Amotl1, Angptl2, Ankrd50, Ano6, Anxa7, Aox1, Ap1s1, Por,
Arhgap26, Arl1, Arrdc4, Atp1a3, Atp5if1, Bag2, Bag3, Bst1, Cat, Cbr3, Cd151, Cd276, Cd300a, Cd302, Cd5l, Cdh1, Cebpa, Cgnl1, Chchd4, Chchd6, Clcf1, Clec4a2, Clec4d, Clec4n, Clip2,
Cpne2, Cpt1a, Creg1, Crtc1, Ctsh, Ctsl, Cyb5a, Ahrr, Cyp4f16, Cytip, Dab2ip, Def8, Dgkg, Dnajb4, Dnmt3l, Dynlt1b, Eepd1, Emb, Emp2, Ephx1, Esam, Esd, Etfrf1, Fabp7, Fars2,
Fkbpl, Flywch1, Fosl1, Foxred2, Fpr2, Fth1, Ftl1, Fut7, G6pdx, Gabarapl1, Gclm, Gcm2, Glis3, Glul, Gm5150, Gm5526, Got2, Gpc1, Gramd4, Grk5, Gsta3, Gstm1, Gstm2, Gstp1, Gsr,
H13, H6pd, Havcr2, Herc3, Hmga1, Hmgn3, Hmox1, Htatip2, Hunk, Dap, Igf1, Ikbkg, Il18rap, Inf2, Ipo13, Itgal, Itgb2, Itgb7, Itm2b, Ivd, Jag1, Kansl2, Lipn, Lpl, Lyrm4,
Maml3, Matn2, Mcemp1, Mfap3l, Mgst1, Mgst2, Mief2, Mmp13, Mmp19, Mmp8, Msantd3, Msr1, Napsa, Ncf2, Nck2, Niban1, Notch4, Nqo1, Nrg4, Numbl, Panx1, Pced1b, Pde2a, Pde8b, Pdpn,
Pef1, Pgap1, Pgd, Pgm2, Pir, Piwil2, Pla2g7, Plaur, Plpp3, Ppfibp2, Prdx1, Mbp, Prkar2b, Prr13, Psen2, Psma5, Psmc2, Psmd11, Psmd2, Psmd5, Pstpip2, Ptgir, Ptgr1, Ptk2b, Ptpn22,
Ptprn, Qsox1, Rad23b, Radx, Raet1d, Rexo2, Ripk3, Rnd3, Rnf128, Rnf183, RP24-176A1.3, S100a11, S100a6, Sec24d, Sell, Sema4b, Spic, Sertad2, Sez6l2, Sh3d19, Shtn1, Sirpb1a, Sirpb1b, Sirpb1c, Skint3,
Slc11a1, Slc18a1, Slc22a23, Slc22a4, Slc25a12, Gda, Slc37a2, Slc40a1, Slc48a1, Slc6a19, Slpi, Smim3, Smyd4, Sod1, Sort1, Sqstm1, Srxn1, Stac2, Stx11, Syn1, Syt11, Taldo1, Tarm1, Tbc1d2, Tbcel,
Me1, Tiam1, Tiam2, Tmem120a, Tmem38a, Tmem43, Tmt1a, Treml4, Tsku, Ttc12, Ttc39c, Tuba4a, Tubb4a, Ube2o, Uchl1, Uck2, Ugt1a6a, Ugt1a6b, Ugt1a7c, Vps37b, Xylt1, Ywhag, Zfand4, Zfp334, Zfyve28

Down-regulated or lower (250):
9930111J21Rik2, Acaca, Acly, Acsl3, Acss1, Ahsa1, Anxa3, Aoah, Arap2, Arhgap18, Arhgap19, Arsb, Asap1, Atg9b, B3galnt1, Bcl2a1b, Blnk, Bmp2k, Bst2, Cables1, Camk1, Carhsp1, Cblb, Ccl12, Ccsap,
Cd33, Cd4, Cd83, Cdc7, Cdca7, Cds1, Chek1, Chn2, Cited2, Clcn6, Clec2d, Cmah, Cmpk2, Cnrip1, Cp, Ctla2b, Cxcl10, Cxcl16, Dcbld2, Ddx60, Dhcr7, Dhrs3, Dhx58, Dipk2a, Dnase2a,
Dnmt3a, Dpp7, Dtx3l, Echs1, Eea1, Epas1, Ets1, Fabp5, Fadd, Fads1, Fads2, Fam20c, Fbxw17, Fcgr2b, Fem1b, Fgd4, Frmd4b, Galc, Gatm, Gbp2, Gbp3, Gbp5, Gbp7, Gm12250, Gm19680,
Gm5431, Gng12, Gnpda1, Gpr162, H2-Q4, H2-Q7, H2-T24, Herc6, Herpud1, Hexa, Hexb, Hmgcs1, Hpgds, Hyal1, Ifi203, Ifi206, Ifi208, Ifi27l2a, Ifi35, Ifi44, Ifi47, Ifit1, Ifit2, Ifit3, Ifit3b,
Iigp1, Iigp1c, Ints6l, Irf1, Irf7, Irf9, Irgm2, Isg15, Isoc1, Itgb1, Kat2b, Kcnk5, Lacc1, Lgals3bp, Lgals9, Lix1, Lmo2, Lpin1, Lss, Man1a, Map2k6, Mef2c, Mex3b, Mindy2, Mmp27,
Mndal, Mospd2, Mov10, Mpzl1, Mthfr, Mtmr10, Mvd, Mx1, Mx2, Naa20, Ncoa3, Nes, Nfxl1, Npc2, Nsdhl, Nsl1, Oas1a, Oas2, Oasl2, Oxct1, Pank1, Pank3, Paox, Parp12, Parp14,
Parp9, Pcp4l1, Pcyt2, Pdlim5, Pdp2, Pdxk, Pea15a, Phf11a, Phf11b, Phf11d, Phf8, Pik3r1, Pip4p1, Plxna2, Pmvk, Pnp, Pold3, Prr5l, Purb, Rap1b, Rap1gds1, Rap2a, Rapsn, Rasa3, Rasgef1a,
Rasgef1b, Rasgrp3, Retreg1, Rfc2, Rhoq, Rigi, Rmnd5a, Rnasel, Rnf180, Rnf213, Rsad2, Rtp4, Samd9l, Sc5d, Scd1, Scd2, Scly, Septin10, Sfmbt1, Sgcb, Sh3bgrl, Sh3glb1, Slc26a11, Slc7a5, Slfn8,
Slfn9, Smad3, Smagp, Smim24, Smpd3, Snx24, Acat2, Sp100, Sp110, Spdl1, Sptssa, Stat1, Stat2, Tasl2, Tbc1d16, Tbc1d30, Tbc1d4, Tcf4, Tcn2, Tent5a, Tfrc, Tgtp2, Thbd, Tlr1, Tm7sf2,
Tmem144, Tmem176b, Tmem221, Tmem273, Tmod1, Tor3a, Tox2, Lcp1, Trf, Trim21, Trim30a, Trim30c, Trim30d, Tsc22d3, Ulk2, Usp18, Utp14b, Vegfb, Vma21, Xaf1, Xtbd1, Zbp1, Zfp367, Zfp36l1, Zfp704

Gene set: Erythrophagocytosis Anti-Inflammatory Programming Bmdms GSE145243 1
Study: GSE145243
